CPC006 PL21 6H-at-mlpcn csc-006-10.0
Homo sapiens, Enrichr library LINCS L1000 Chem Pert

Set type: genes differentially expressed after treatment with a drug or compound
Resource: https://clue.io/

Up-regulated or higher (125):
ABCC8, ADAM17, ADAM22, ADCY9, ADH5, ADRA1A, AGO2, ANKRD12, APEH, ASRGL1, ATG13, BMAL1, BRAP, BRD4, C2CD5, CALM1, CAMK4, CBLL1, CCL18, CCL25, CCND2, CDC14B, CDH3, CDHR1, CENPN,
CHRNG, COPS7B, COPS8, COPZ1, CRIM1, DBH, DLEC1, DTNA, DYRK1B, EFNB2, EI24, ENPP1, ERAP1, ERC2, ESR1, EXOSC4, FAM149B1, FAM184A, FBXL12, FBXO9, FGFR3, FJX1, GRID2, GYS1, H3C11,
HAVCR1, HUNK, HUS1, IFNA2, IL17RC, INVS, JUN, KAT8, KAZALD1, KAZN, KCNQ1, KLF9, KLHL35, KRT16, KRT5, LHCGR, MEAK7, MVB12B, NCK1, NFX1, NOL3, NPEPL1, NQO2, NTRK2, ODR4,
PKLR, PLP1, PLS3, PLSCR2, PLXDC1, PLXNA1, PODNL1, PODXL, POLR3F, PRX, PTPN21, RAD50, RASGRF1, RBM15B, REEP4, RFC2, RFPL2, RFX1, RIMS2, RNASEH2A, RNF34, RPA1, RPL18, RREB1, SERPINB13,
SERPINB3, SHB, SIKE1, SLC22A1, SLC22A5, SLC29A1, SLC30A10, SLC38A6, SLC38A7, SNAPC3, SNCA, SPINK2, SPPL2B, SQLE, SRC, SRGN, SSTR3, SYNRG, TADA3, TAF1A, TBC1D1, TRIB3, TRIM13, TUBB6, ZWINT

Down-regulated or lower (46):
ACAT1, LHX1, COL18A1, KPLCE, CENPC, ATXN1, NRIP3, ASMT, RGS10, ALDH6A1, BCLAF1, CDK2, CSF1, CRYZL1, INAVA, CRK, ACTL7A, ADAMTS7, EXD3, CD2BP2, MRPL15, RPL39L, EML3, CRHR2, PTPRC,
DAP, ASGR2, NPR2, CHMP6, DNAJC9, HSPH1, CD320, ANK2, IGHM, ARID1A, FGA, NREP, HFE, BSPRY, CSNK2A1, ATP8B2, LDHC, MELK, NUBP2, NCK2, APOC4
